Organism: Mus musculus
Source: Enrichr library Drug Perturbations from GEO
Set type: genes differentially expressed after treatment with a drug or compound
Resource: http://www.ncbi.nlm.nih.gov/geo/

Up-regulated or higher (421):
Nckap1, Bnip3, Cspg5, Phactr1, Pld3, Set, Sec23a, C1qbp, Slc25a14, Septin3, Emc2, Iqsec1, Btbd10, Cep170b, Arhgef4, Prkar1b, Ddn, Gnai1, Pdap1, Pagr1a, Megf9, Josd1, Myo5a, Diras2, Gda,
Scg5, Hsp90aa1, Rgs8, Eif4a1, Rxrb, Kcnb1, Fut9, Purb, Camkv, Phyhip, Ywhab, Arc, Ppp1ca, Ptges3, Foxg1, Eif3f, Atp6ap2, Atp8a1, Fam81a, Hpca, Nrcam, Ptk2b, Ppp3r1, Dnajb14, Rapgef5,
Crmp1, Abi2, Hsph1, Fkbp2, Cbln3, Tuba4a, Psma4, Arl6ip5, Atp5mk, Rgs7bp, Cops4, Mfge8, Gng3, Psmc3, Taok1, Ppp2r1a, Ptpa, Gap43, Lingo1, Csnk2b, Zc3h15, Gnb2, Rpl22l1, AW046287, Raph1,
Hars1, Frrs1l, Vdac1, Vxn, C030009O12Rik, Atp1a1, Mapk8ip1, Fbxl16, Aplp1, Stau2, Atp9a, Mapk10, Gng10, Mllt11, Pgm2l1, Rasl10b, Rps11, 9630041G16Rik, Nfix, Hpcal1, Arhgap32, Yaf2, Aldoa, Gnao1, Ntrk2,
Syt1, Gm13430, Tceal9, Cdk14, Coxfa4, Sptbn2, Fbxo41, Ncald, Swi5, Rbbp7, Erdr1x, Gabrb2, Fgf12, Dlgap3, Rpl15, Nlk, Cadps2, Gm12508, Gsk3b, Pgbd5, Stx1a, Kdelr1, Adcy1, LOC100045866, Cntn1,
Snap47, Negr1, Bcap29, Ntm, Ndufa5, Skp1, Cbx6, Rps13, Dnm1, Rpl27a, Spock1, Gpi1, Wdr7, Ndufa8, Slc3a2, Gm5526, Kcna1, Acsl5, Rnf145, Ank3, Dek, Elp5, Slc9a6, Hsp90ab1, Pcsk1n,
Snn, Hnrnpu, Tcp1, Lamtor1, Slc39a10, Fem1b, Rplp0, Tmcc2, B830032F12, Stmn2, Rpl18a, Ctnnd2, Vdac2, Prickle2, Map1b, Rims1, Pten, Kif5c, Rgs7, Ldha, Trim32, Ctxn1, Nme1, Gm2710, Olig1,
Cacybp, Prrc2b, Ndufa2, Mff, Mlf2, Rps27rt, Gstp1, Hycc2, Rpl4, Pltp, Daam1, Kif1a, D5Buc30e, Ndufa10, Prkcb, Akr1a1, Gria1, Ppm1l, Dkk3, Actb, Cnih1, Rbfox3, Nme2, Trappc3, Hacd3,
Nell2, Kifbp, Atp5f1e, LOC100504949, Stxbp5l, Arpc3, Gabra1, Amd1, Ube2v1, Oip5os1, Map1a, Rtraf, Uqcrb, Slc38a1, Csnk1d, Nptxr, Itm2c, Iscu, Nrn1, Lpgat1, Dync1li1, Scn1a, Dbp, Fbxw7, Wasf1,
Clu, Enc1, Pum1, Rbfox1, Dusp1, Tubb4a, Eif3c, Eif1, Dipk1a, Eif3e, Bhlhe22, Atp2b2, Chgb, Syt4, Pdxp, Tspan13, Tspyl4, Camk2n1, Ndufs8, Strn4, Atp6v1a, Napb, Gm10335, Cdk16, Akirin2,
Ndufa9, Psmb4, Sst, Polr2i, Camk2a, Dmtn, Plppr4, Rpl34, Tmem132a, Khdrbs3, Apbb1, Clcn4, Eid1, Mapt, Noct, Egr1, Pfkm, Ago2, Glyr1, Sgtb, Lhx2, Pnma8b, Hk1, Vcp, Ndufc1,
Hba-a2, Ngef, Rnf11, Sptan1, Ttr, Ndufs7, Atp6v0e2, Ttc9b, Ccn3, Atp6v0d1, Hax1, Ppm1k, Cct2, Atp1b2, Adgrb2, Slc17a7, Rps19, Extl2, Ubl3, Map7d2, Tma7, Phactr3, Slitrk1, Vsnl1, Bpnt2,
Rpl28, Cracdl, Lrrc4b, Atp6v1g2, Gm10268, Hlf, Hmgb1, Cyfip2, Dazap2, Cplx2, Arpp19, Pja2, Slc1a2, Dzank1, Gpr37l1, Npm1, Clstn1, Ndufb11, Tppp, Sub1, Stxbp1, Vbp1, Cck, Hcn1, Ndufs2,
Trim2, Grm3, Cap2, Rrp1, Nptx1, Rpl23a, Add1, Cfdp1, Jund, Mmd, Rab6b, Mtpn, Nrgn, Erh, Snph, Map7d1, Ptprr, Sdhb, Pcnp, Cct7, Cnp, Mcts1, Htra1, Atp5f1d, Sh3bgrl3,
Alcam, Vti1b, Ppp3ca, Zfp365, Rpl13, Wbp2, Lamp5, Atp2b1, Thy1, Slc12a5, Nsfl1c, Gm4076, Sesn3, Rpn1, Hnrnpab, Septin5, Fbxo34, Adgrl1, Pdia3, Gabrb1, Ndrg3, Rimbp2, Rps8, Arhgdia, Tmem178,
Ddx3x, Tcf4, Hpcal4, Scn4b, Abhd12, Sorl1, Dlg4, Chst1, LOC100503055, Nbea, Ndufv3, Pgap4, Nuak1, Gabra6, Rpl19, Mef2c, Gm6788, Spin1, Olfm1, Scn2a, Chn1, Gm6402, Nap1l1, Malat1, Wdr45b,
Ywhah, Gm10709, Uqcrc2, Ranbp1, Lmo4, Ank, Tmem151a, Mdh2, Tbcb, Omg, Itpr1, Cox17, Pqbp1, Pclo, Polr2k, Opcml, Bud31, G3bp2, Syn1, Akap11, Pcp4

Down-regulated or lower (179):
3000002C10Rik, 9630010G10Rik, A330023F24Rik, Abhd3, Adprh, Aldh1a1, Aldoc, Amfr, Ank2, Apoe, Appl2, Arl3, Arln, Atp5f1b, Atp5mc3, Atp5mf, Atp5mj, Atp5pd, Atp6v0c, Basp1, BC094435, Ca2, Cadps, Calb2, Calm2,
Cd81, Cdhr1, Cfl1, Chchd2, Ckb, Clk1, Cox4i1, Cox5a, Cox6a1, Cox6c, Cox7a2, Cox8a, Cpe, Cst3, Cyc1, Ddx17, Ddx5, Dstn, Dynll2, Eef1a1, Eef1a2, Eif4a2, Eno1b, Eno2, Ero1a,
Fabp7, Fat1, Fth1, Gad1, Gapdh, Glrb, Gm10269, Gm12191, Gm14419, Gm16374, Gm8225, Got1, Gprasp2, Gpx4, Hbb-b1, Hnrnpa2b1, Hnrnph1, Itih3, Itm2b, Kif5a, Lgmn, LOC100044627, LOC100048552, LOC630855, Lrrc45,
Lsm7, Fez1, Maged1, Mat2b, Matr3, Meg3, Mir124a-1hg, Morf4l1, Morf4l1-ps1, Mrfap1, Mag, Psap, Nap1l5, Ncdn, Ndfip1, Ndrg2, Ndrg4, Ndufa1, Ndufa3, Ndufb4c, Ndufb5, Nefh, Nnat, Nop10, Nptn,
Penk, Pisd-ps1, Pisd-ps3, Pkm, Plp1, Ppia, Ppt2, Prdx1, Prdx5, Mbp, Prkaca, Ptgds, Qdpr, RAB1, Rabac1, Rnd2, Rnf149, Rpl10, Rpl11, Rpl13a, Rpl22, Rpl26, Rpl31-ps12, Rpl31-ps17, Rpl32,
Rpl35a, Rpl37a, Rpl38, Rpl39-ps1, Rpl41, Rpl7a, Rpl9, Rplp1, Rps14, Rps15, Rps18-ps6, Rps2, Rps27a, Rps29, Rps3a1, Rps5, Rps6-ps4, Rps7, Rps9, Rsrp1, S100b, Scd2, Scg2, Selenok, Selenop,
Selenow, Slc25a3, Slc25a4, Snap25, Snf8, Snhg11, Snrpn, Sparc, Sparcl1, Sqstm1, Srsf5, Srsf9, Suclg1, Tcl1b3, Tecr, Tmem14a, Tmsb4x, Tomm5, Tpt1, Tspan3, Tspoap1, Ubb-ps, Uba52, Wfs1, Wsb1,
Ywhaz, Zcchc12, Zfas1, Zwint

Gene list: creatine 586 mouse GSE5140 sample 3205
Study: GSE5140
